Set: CRCGN013_HEPG2_24H:K19
Species: Homo sapiens
Database: Harmonizome dataset Carcinogenome Chemical Perturbation Carcinogenicity Signatures
Description: phenobarbital, sodium 40.0 um perturbation at 24 h in HEPG2 (Carcinogenome)
Set type: small molecule perturbation
Association: gene-small molecule perturbation associations by differential expression of gene following small molecule perturbation
Measurement: gene expression by L1000 assay

Increased expression (23):
- PRR15L (proline rich 15 like)
- BACE2 (beta-secretase 2)
- PPP1R13B (protein phosphatase 1 regulatory subunit 13B)
- CARMIL1 (capping protein regulator and myosin 1 linker 1)
- LCN2 (lipocalin 2)
- P4HTM (prolyl 4-hydroxylase, transmembrane)
- UBQLN2 (ubiquilin 2)
- MYLK (myosin light chain kinase)
- HLA-DMA (major histocompatibility complex, class II, DM alpha)
- CCNH (cyclin H)
- CCNA1 (cyclin A1)
- RAB11FIP1 (RAB11 family interacting protein 1)
- CIAO3 (cytosolic iron-sulfur assembly component 3)
- NUDT9 (nudix hydrolase 9)
- GATA3 (GATA binding protein 3)
- CYCS (cytochrome c, somatic)
- RRS1 (regulator of ribosome synthesis 1)
- PHKA1 (phosphorylase kinase regulatory subunit alpha 1)
- STXBP1 (syntaxin binding protein 1)
- VPS28 (VPS28 subunit of ESCRT-I)
- ANO10 (anoctamin 10)
- SATB1 (SATB homeobox 1)
- CDK19 (cyclin dependent kinase 19)

Decreased expression (18):
SLC7A5, CASP7, OXA1L, SUPV3L1, ZDHHC6, IARS2, GDPD5, SLC35F2, PLK1, TARBP1, TNIP1, FBXO7, NRIP1, ST6GALNAC2, GNAS, LOC124907782, CCNB2, EIF5
